Organism: Homo sapiens
Source: Harmonizome dataset NIBR DRUG-seq U2OS MoA Box Gene Expression Profiles
Set type: drug perturbation
Association: gene-drug perturbation associations by differential expression of gene following drug perturbation
Measurement: gene expression by RNA-seq

Increased expression (162):
PGK1, YIF1A, P4HB, TPI1, CA9, CIB1, KDELR2, DDIT4, SEC13, CREB3L4, FAM162A, TMED3, SEC61G, LOC112694756, CDK2AP2, RPS18, RPL13A, TMED9, VKORC1, EIF4EBP1, TMEM208, GUK1, SCD, RABAC1, EEF1AKMT4,
NDRG1, MYDGF, LAMTOR5, MED10, SEC61A1, SURF4, ATF4, SLC2A1, RPL3, YKT6, MAF1, EEF1D, PPP1R16A, ATP6V0B, DYRK4, METTL26, HLA-B, YIPF5, NOP53, SERP1, A1BG, EIF3K, S100A9, FSCN1, FTL,
ENO2, ARFGAP1, CHPF, LRRC8A, FADS2, SELENOM, LONP1, CNPY2, GABARAP, ENO1, HM13, TPT1, YIPF3, RPL18, NPRL2, COPA, SERF2, ALKBH5, JUND, HHATL, ITM2C, RPL15, ARLN, C1QL1, PGM1,
AMPD2, TRIB3, LDHA, ARF1, MAX, DHCR7, CYB561D2, TAF13, DNTTIP1, NME1-NME2, TMSB10, MRPL13, MVD, JMJD6, SLC6A8, PLOD1, RPL10A, SERPING1, KDELR3, NPPB, RNF5, RACK1, PES1, GPT2, DERL1,
POLR3D, DNPEP, MOGS, GPX4, SDF2L1, PFKFB4, GAPDH, NABP2, EIF1, RPS5, ATG101, C11orf24, ORMDL3, COX14, RPS11, EDF1, AKR1A1, ELOVL5, GOLGA3, SPSB3, YIPF2, P3H4, TNIP1, BNIP3, TAC4,
ALDOC, RBPJ, MRPL17, C19orf81, RPL14, RIMKLA, AP5Z1, SLC1A5, WDR54, SRPRA, FAM8A1, BEND5, RPL8, NAT9, HDLBP, EEF1A1, ADM, YIF1B, ARFIP2, HERPUD1, TMEM198, MANF, ACAP1, AURKAIP1, RPL4,
MLEC, SRMS, GNPDA1, NT5DC2, C12orf57, DHCR24, FBXW5, WDR45B, WDR46, RAB3A, CCL3, MPC1

Decreased expression (70):
- ID1 (inhibitor of DNA binding 1)
- JPT1 (Jupiter microtubule associated homolog 1)
- SERPINE1 (serpin family E member 1)
- DHRS2 (dehydrogenase/reductase 2)
- TPM1 (tropomyosin 1)
- TUBB4B (tubulin beta 4B class IVb)
- CLPTM1L (CLPTM1 like)
- MYEOV (myeloma overexpressed)
- TAGLN (transgelin)
- HSPA1A (heat shock protein family A (Hsp70) member 1A)
- RBP1 (retinol binding protein 1)
- CRYAB (crystallin alpha B)
- TUBB (tubulin beta class I)
- SELENOW (selenoprotein W)
- CDC20 (cell division cycle 20)
- ACTG1 (actin gamma 1)
- PRDX1 (peroxiredoxin 1)
- STMN1 (stathmin 1)
- ANXA2 (annexin A2)
- TGM2 (transglutaminase 2)
- EDN2 (endothelin 2)
- ANAPC11 (anaphase promoting complex subunit 11)
- S100A2 (S100 calcium binding protein A2)
- DNAJA1 (DnaJ heat shock protein family (Hsp40) member A1)
- PDLIM4 (PDZ and LIM domain 4)
- CALM2 (calmodulin 2)
- FHL2 (four and a half LIM domains 2)
- RBM14-RBM4 (RBM14-RBM4 readthrough)
- TUBA3C (tubulin alpha 3c)
- MYL12B (myosin light chain 12B)
- LOC102724023 (glutamine amidotransferase class 1 domain containing 3B)
- SEMA6B (semaphorin 6B)
- KNSTRN (kinetochore localized astrin (SPAG5) binding protein)
- KRT8 (keratin 8)
- PDLIM7 (PDZ and LIM domain 7)
- KRT75 (keratin 75)
- NSMCE2 (NSE2 SUMO ligase component of SMC5/6 complex)
- CENPM (centromere protein M)
- FOXS1 (forkhead box S1)
- ZNF473 (zinc finger protein 473)
- MTHFD1 (methylenetetrahydrofolate dehydrogenase, cyclohydrolase and formyltetrahydrofolate synthetase 1)
- PSRC1 (proline and serine rich coiled-coil 1)
- LBHD1 (LBH domain containing 1)
- DNAJC8 (DnaJ heat shock protein family (Hsp40) member C8)
- CDC42EP3 (CDC42 effector protein 3)
- POLR2L (RNA polymerase II, I and III subunit L)
- FLOT1 (flotillin 1)
- PIF1 (PIF1 5'-to-3' DNA helicase)
- ARPC5L (actin related protein 2/3 complex subunit 5 like)
- HSP90AB1 (heat shock protein 90 alpha family class B member 1)
- FUOM (fucose mutarotase)
- PHF19 (PHD finger protein 19)
- PSMD2 (proteasome 26S subunit ubiquitin receptor, non-ATPase 2)
- CCT7 (chaperonin containing TCP1 subunit 7)
- GALNT10 (polypeptide N-acetylgalactosaminyltransferase 10)
- AURKB (aurora kinase B)
- C1orf198 (chromosome 1 open reading frame 198)
- CCDC167 (coiled-coil domain containing 167)
- HNRNPAB (heterogeneous nuclear ribonucleoprotein A/B)
- CCT4 (chaperonin containing TCP1 subunit 4)
- GSTM4 (glutathione S-transferase mu 4)
- CSE1L (chromosome segregation 1 like)
- TUBG1 (tubulin gamma 1)
- ARHGEF39 (Rho guanine nucleotide exchange factor 39)
- SMARCB1 (SWI/SNF related BAF chromatin remodeling complex subunit B1)
- TIPE1 (TNF alpha induced protein 8 like 1)
- VPS28 (VPS28 subunit of ESCRT-I)
- MRPS25 (mitochondrial ribosomal protein S25)
- TROAP (trophinin associated protein)
- ID3 (inhibitor of DNA binding 3)

Gene set: CB-24-AT90_1uM
Dose=1uM, Monensin (Novartis, 441145)
Link: https://pubchem.ncbi.nlm.nih.gov/compound/441145
